Set: BRD-K88378636_withaferin-a_A549_24_h_3.33_um
Species: Homo sapiens
Database: Harmonizome dataset LINCS L1000 CMAP Signatures of Differentially Expressed Genes for Small Molecules
Set type: small molecule perturbation
Association: gene-small molecule associations by differential expression of gene following small molecule perturbation
Measurement: gene expression by L1000 assay

Increased expression (148):
1060P11.3, AAK1, ACSL1, AKAP8L, AQP9, ASNS, ASS1, ATF3, ATF4, BAG3, BMP7, CARS1, CCND1, CD9, CEBPG, CEMIP, CHAC1, CLPTM1, COBL, COL2A1, COL6A2, COXFA4L2, CRABP1, CRABP2, DDIT3,
DHRS2, DNAJB1, DSG3, DSP, DUSP1, EFNB2, EGR1, EGR3, FHL2, FOSB, FOSL1, FRS2, GABPB1, GADD45A, GADD45B, GARS1, GATA3, GNA15, H1-2, H2BC12, H2BC12L, H2BC5, H2BC8, HERC5, HLA-DQA1,
HMOX1, HOMER3, HSPA1A, HSPA6, HSPB8, HSPH1, IER2, IGHD, IGHM, IL11, IL13RA2, IL1R2, INPP4B, IPO13, ISG20, ITGA6, JUN, JUNB, KDELR3, KDM3A, KLF10, KLF4, KLHL24, KLK10, KLK11,
KLK5, KRT14, KRT6A, KRT6B, LAD1, LAMP3, LHFPL2, LYRM1, MAF, MAFF, MAP4K4, MAPK13, MAST2, MCOLN1, MICAL2, MT1M, MX2, MYBL1, NBPF10, NFKB2, NPC1, NR1H2, OASL, ODC1, OLFML2B,
P4HA2, PDE4DIP, PEG3, PELI1, PHGDH, PHLDA1, PI3, PLAU, PMAIP1, PODXL, PPP1R15A, PROM1, PRSS21, RBKS, RELB, RGS3, RIN3, RND3, RUNX3, RYBP, S100A2, SAT1, SCGB1D2, SCGB2A2, SERPINB2,
SERPINE1, SFN, SLC16A6, SLC1A4, SLC6A8, SLCO4A1, SPRR1A, SPRR3, STK10, SYNM, TEX10, TFF1, TFF3, TMEM158, TMPRSS3, TNFRSF10B, TNFRSF12A, TUFT1, TXNIP, TXNL4B, VEGFA, ZFP36, ZNF274

Decreased expression (235):
HPGD, HNRNPA0, LGALS3BP, C1RL, PLA1A, ANK3, CRIP2, AHR, RBM3, B4GALT5, HMGA2, ENO1, LAMC1, ACADM, TCIM, NREP, LEPR, RGCC, ANXA4, EIF5A, ADH1C, NR2F1, CFH, CP, ID3,
TSPAN13, EREG, DPYSL2, TFAM, TGM2, NEDD9, SULF1, COL4A3, FBXO5, MMD, PTGIS, F2R, PNMA2, BEX1, SPTSSA, VCAN, CTSC, CDH11, BAD, NT5E, ZBTB18, CXCL14, SLC4A4, POLR2I, TMED5,
SYBU, F12, CYP4F3, PTGDS, STMN1, CDKN2C, IGFBP3, C3, GNG11, IGFBP5, MTHFD1, NSG1, FGB, CALD1, LEF1, STS, RTN1, PTGS2, SEPHS1, NQO1, AMIGO2, MEGF9, PTGER4, HNMT, PLOD2,
RRM2, ARHGDIB, COL1A2, NRIP1, ASPH, PLAGL1, GINS1, ENPP2, HMGN3, KIF11, BMP2, DHFR, ALDH3A1, KCTD3, FLRT2, PAIP1, MARCKSL1, CRIP1, PLAAT4, GPR37, STAT1, SOX4, NDUFA2, WNT5A, SMC1A,
ALDH1A3, ANOS1, LXN, ALDH3A2, MAD2L1, PGD, IRS2, PDLIM5, TBC1D9, GULP1, LUM, ADD3, CDK14, TOP2A, DCUN1D4, MAGED1, UBR7, ADO, KCTD12, PON2, NLGN4X, LGR4, HMGB3, NLRP2, HOPX,
PGM1, RAP1GAP, APOD, CDK1, CPS1, IPO5, TMC5, FGFR3, AKR1C1, WFDC2, SPARC, GPX2, ASPM, TFPI2, MGP, ABCC3, MMP7, ADH1B, RECQL, CKLF, MYH10, GREM1, FZD5, MMP12, TMX4,
JAG1, PDGFRA, CLU, TSPAN4, TSPAN6, TGFBR2, C5, NRP1, BAMBI, THBS1, LDHB, ARL4C, CAMK2N1, CEACAM6, PON3, RNASE4, SLC16A4, CYB5A, PLSCR4, DPYD, TRMT5, SYT1, SEC23A, DMAC2L, OLFM4,
SNAP25, ARHGEF3, CD52, GATM, LAMB1, IGFBP2, NEK2, PXMP2, FHL1, GCLC, CCNA2, IGFBP7, MANSC1, CES1, LRRC17, SMARCA1, ELF3, IRS1, COL3A1, FLRT3, FGA, TF, NAV2, COX6B1, ENC1,
AQP3, OPN3, UBE2C, SUB1, UCHL1, CD24, ADRB2, HS3ST1, IFITM1, RFC3, MBP, ATP5ME, PDE4B, AGL, PRSS23, CFI, TMED10, COL1A1, CXCL10, SRI, TM4SF1, TMEM47, AKR1C3, YWHAE, GCHFR,
GBP1, NOVA1, XRCC5, CAV2, FGG, G3BP1, ETV1, SH3BGRL, GJA1, C7
